Organism: Homo sapiens
Source: Harmonizome dataset Tahoe Therapeutics Tahoe 100M Perturbation Atlas
Set type: drug perturbation
Association: gene-drug perturbation associations by differential expression of gene following drug perturbation
Measurement: gene expression by RNA-seq

Increased expression (100):
MYH9, HDAC9, MT2A, HSP90B1, PPP1R15A, RPS12, HSP90AB1, BNIP3, NAP1L1, RPL37A, ENO1, SQSTM1, VIM, RPS3, RPS8, HSP90AA1, RPS6, RPL23, ZSWIM6, HIVEP2, RPL26, B2M, TPT1, LDHA, TMSB10,
RPLP2, RPL7A, RPS19, RPS17, ASPH, CALR, IER3, RPL3, RPL13A, RPLP1, NPM1, FTL, RPL12, ANKRD1, RPS2, RPL17-C18orf32, EEF1A1, BRD2, TMSB4X, RACK1, RPL31, RPL35, RPL36, RPL7, EIF1,
RPL4, RPS14, GOLGB1, RPL36A, ABL2, HLA-E, LOC112694756, TNFAIP3, RPS15A, RPS4X, RPL9, RPS27, EEF2, HNRNPA1, AKAP12, RPS10, LAMC1, IER2, PDIA3, INTS6, NFE2L1, HLA-A, GADD45B, TPI1, NACA,
SP100, ADM, RPL27A, RPL19, RBFOX1, CREB5, ANGPTL4, NFATC2, HSPA8, LOC102724023, RND3, EEF1G, RPL11, RPL37, RPL5, PKM, RPL10A, TPM3, PLIN2, RPL27, FAM107B, HILPDA, RPS25, ABTB2, RCN1

Decreased expression (100):
- FN1 (fibronectin 1)
- FNDC3B (fibronectin type III domain containing 3B)
- SPARC (secreted protein acidic and cysteine rich)
- NAMPT (nicotinamide phosphoribosyltransferase)
- SOD2 (superoxide dismutase 2)
- UGCG (UDP-glucose ceramide glucosyltransferase)
- PDE10A (phosphodiesterase 10A)
- FRMD4A (FERM domain containing 4A)
- DCBLD2 (discoidin, CUB and LCCL domain containing 2)
- ZNF292 (zinc finger protein 292)
- ZFAND3 (zinc finger AN1-type containing 3)
- ABCA1 (ATP binding cassette subfamily A member 1)
- GLIS3 (GLIS family zinc finger 3)
- OGA (O-GlcNAcase)
- ELL2 (elongation factor for RNA polymerase II 2)
- ZMYND8 (zinc finger MYND-type containing 8)
- RTN4 (reticulon 4)
- UBC (ubiquitin C)
- GAPDH (glyceraldehyde-3-phosphate dehydrogenase)
- NDRG1 (N-myc downstream regulated 1)
- AKT3 (AKT serine/threonine kinase 3)
- CADM1 (cell adhesion molecule 1)
- RBPJ (recombination signal binding protein for immunoglobulin kappa J region)
- NAV2 (neuron navigator 2)
- ATP13A3 (ATPase 13A3)
- VCAN (versican)
- DST (dystonin)
- PCBP2 (poly(rC) binding protein 2)
- DLG1 (discs large MAGUK scaffold protein 1)
- COL6A3 (collagen type VI alpha 3 chain)
- IGFBP3 (insulin like growth factor binding protein 3)
- TOP2A (DNA topoisomerase II alpha)
- SBF2 (SET binding factor 2)
- ANLN (anillin, actin binding protein)
- RBM39 (RNA binding motif protein 39)
- RAI14 (retinoic acid induced 14)
- BICC1 (BicC family RNA binding protein 1)
- SCD (stearoyl-CoA desaturase)
- HIF1A (hypoxia inducible factor 1 subunit alpha)
- DIAPH2 (diaphanous related formin 2)
- WSB1 (WD repeat and SOCS box containing 1)
- NPEPPS (aminopeptidase puromycin sensitive)
- CDK19 (cyclin dependent kinase 19)
- TANC2 (tetratricopeptide repeat, ankyrin repeat and coiled-coil containing 2)
- TNS3 (tensin 3)
- VMP1 (vacuole membrane protein 1)
- CD44 (CD44 molecule (IN blood group))
- TMEM123 (transmembrane protein 123)
- PHF21A (PHD finger protein 21A)
- THOC2 (THO complex subunit 2)
- UBE2E2 (ubiquitin conjugating enzyme E2 E2)
- TENT5A (terminal nucleotidyltransferase 5A)
- UBA6 (ubiquitin like modifier activating enzyme 6)
- BIRC6 (baculoviral IAP repeat containing 6)
- PTPN12 (protein tyrosine phosphatase non-receptor type 12)
- DIAPH3 (diaphanous related formin 3)
- LCORL (ligand dependent nuclear receptor corepressor like)
- PTBP3 (polypyrimidine tract binding protein 3)
- ITGB1 (integrin subunit beta 1)
- PHLDB2 (pleckstrin homology like domain family B member 2)
- COL1A1 (collagen type I alpha 1 chain)
- TAPBP (TAP binding protein)
- PABPC1 (poly(A) binding protein cytoplasmic 1)
- QKI (QKI, KH domain containing RNA binding)
- PIK3C2A (phosphatidylinositol-4-phosphate 3-kinase catalytic subunit type 2 alpha)
- P4HA1 (prolyl 4-hydroxylase subunit alpha 1)
- PAPPA (pappalysin 1)
- NUCKS1 (nuclear casein kinase and cyclin dependent kinase substrate 1)
- KDM3A (lysine demethylase 3A)
- NT5C2 (5'-nucleotidase, cytosolic II)
- EDIL3 (EGF like and discoidin domains 3)
- POLR2A (RNA polymerase II subunit A)
- BRWD3 (bromodomain and WD repeat domain containing 3)
- FOXO3 (forkhead box O3)
- RICTOR (RPTOR independent companion of MTOR complex 2)
- ERBIN (erbb2 interacting protein)
- WDFY1 (WD repeat and FYVE domain containing 1)
- GNAS (GNAS complex locus)
- TSC22D2 (TSC22 domain family member 2)
- PHIP (PHIP subunit of CUL4-Ring ligase complex)
- RAB6A (RAB6A, member RAS oncogene family)
- FUT8 (fucosyltransferase 8)
- DEK (DEK proto-oncogene)
- ANKIB1 (ankyrin repeat and IBR domain containing 1)
- KMT2E (lysine methyltransferase 2E (inactive))
- BBX (BBX high mobility group box domain containing)
- KIF13A (kinesin family member 13A)
- HUWE1 (HECT, UBA and WWE domain containing E3 ubiquitin protein ligase 1)
- ARF4 (ARF GTPase 4)
- KIF4A (kinesin family member 4A)
- AP3B1 (adaptor related protein complex 3 subunit beta 1)
- CD2AP (CD2 associated protein)
- CCNL1 (cyclin L1)
- ZNF207 (zinc finger protein 207)
- CNOT2 (CCR4-NOT transcription complex subunit 2)
- FNIP1 (folliculin interacting protein 1)
- ARID1B (AT-rich interaction domain 1B)
- WAC (WW domain containing adaptor with coiled-coil)
- WDR45B (WD repeat domain 45B)
- MARCHF6 (membrane associated ring-CH-type finger 6)

Set: BAY1125976_SNU-423
BAY1125976 perturbation in SNU-423 cell line (Tahoe Therapeutics)
